Organism: Homo sapiens
Source: Harmonizome dataset Tahoe Therapeutics Tahoe 100M Perturbation Atlas
Set type: drug perturbation
Association: gene-drug perturbation associations by differential expression of gene following drug perturbation
Measurement: gene expression by RNA-seq

Increased expression (100):
NALF1, FMN1, PABPC1, IGFBP3, ASPH, VCL, FNDC3A, CSNK1A1, ATXN1, B2M, SPARC, LIMS1, KLHL13, PRRC2C, HSP90AA1, DPH6, FN1, TPT1, EIF5B, HLA-A, NDRG1, NPAS2, ANKRD12, ZMYND8, SIPA1L1,
DCAF7, EIF2AK2, RABGAP1L, FHIT, CXXC5, SCFD1, ADNP, WWOX, GBE1, IFI6, RPL37, LOC102724023, SRRM2, RSF1, YAP1, DARS1, RPL37A, GLIS3, HLA-B, AGAP1, KLF7, UBXN4, BCLAF1, CCDC57, TTC17,
GSK3B, RPL5, CD55, SUPT3H, ANK3, VEGFA, TAOK3, RBM25, DCBLD2, SOX4, MRPS6, SYNCRIP, INHBA, NAMPT, GATA3, GANAB, CAB39, CCSER1, LDHA, IFI16, MEF2A, SIK2, PHLDA1, EFNA5, RET,
IMMP2L, HS2ST1, ZKSCAN1, LGALS3BP, EPAS1, ZFP36L1, AFMID, SCAF8, FNDC3B, RPL31, ACTN1, HIVEP3, SYAP1, PNISR, PELI1, PHF14, GPBP1, PCBP2, VAPA, ARK2C, PRELID2, SNX9, PTPRE, HILPDA, COL8A1

Decreased expression (100):
- IGF2 (insulin like growth factor 2)
- HSPA5 (heat shock protein family A (Hsp70) member 5)
- COL3A1 (collagen type III alpha 1 chain)
- MEIS2 (Meis homeobox 2)
- VIM (vimentin)
- COL1A1 (collagen type I alpha 1 chain)
- AKAP12 (A-kinase anchoring protein 12)
- HELZ (helicase with zinc finger)
- PTMA (prothymosin alpha)
- DDX1 (DEAD-box helicase 1)
- PTPRD (protein tyrosine phosphatase receptor type D)
- SPAG9 (sperm associated antigen 9)
- SYT1 (synaptotagmin 1)
- CEMIP (cell migration inducing hyaluronidase 1)
- LSAMP (limbic system associated membrane protein)
- EIF1 (eukaryotic translation initiation factor 1)
- LMNA (lamin A/C)
- RPL34 (ribosomal protein L34)
- CEP95 (centrosomal protein 95)
- NFAT5 (nuclear factor of activated T cells 5)
- TAF1D (TATA-box binding protein associated factor, RNA polymerase I subunit D)
- DYNC1H1 (dynein cytoplasmic 1 heavy chain 1)
- HMGB2 (high mobility group box 2)
- TAS2R14 (taste 2 receptor member 14)
- P4HB (prolyl 4-hydroxylase subunit beta)
- LPIN1 (lipin 1)
- TRIB2 (tribbles pseudokinase 2)
- AHNAK (AHNAK nucleoprotein)
- HSP90B1 (heat shock protein 90 beta family member 1)
- APP (amyloid beta precursor protein)
- CDC27 (cell division cycle 27)
- KDM3A (lysine demethylase 3A)
- USP36 (ubiquitin specific peptidase 36)
- DST (dystonin)
- TOP2A (DNA topoisomerase II alpha)
- LINGO2 (leucine rich repeat and Ig domain containing 2)
- MINDY2 (MINDY lysine 48 deubiquitinase 2)
- EXT1 (exostosin glycosyltransferase 1)
- PLCB1 (phospholipase C beta 1)
- KMT2E (lysine methyltransferase 2E (inactive))
- PCDH9 (protocadherin 9)
- ITGA1 (integrin subunit alpha 1)
- CLTC (clathrin heavy chain)
- RPS6 (ribosomal protein S6)
- HMBOX1 (homeobox containing 1)
- KPNB1 (karyopherin subunit beta 1)
- HIF1A (hypoxia inducible factor 1 subunit alpha)
- MBTD1 (mbt domain containing 1)
- EIF3A (eukaryotic translation initiation factor 3 subunit A)
- PTGES2 (prostaglandin E synthase 2)
- WDR45B (WD repeat domain 45B)
- IARS1 (isoleucyl-tRNA synthetase 1)
- BIRC6 (baculoviral IAP repeat containing 6)
- CCDC47 (coiled-coil domain containing 47)
- NIPBL (NIPBL cohesin loading factor)
- NRIP1 (nuclear receptor interacting protein 1)
- NCOR1 (nuclear receptor corepressor 1)
- ANXA2 (annexin A2)
- HDLBP (high density lipoprotein binding protein)
- RAD21 (RAD21 cohesin complex component)
- MBNL2 (muscleblind like splicing regulator 2)
- NPEPPS (aminopeptidase puromycin sensitive)
- NRG1 (neuregulin 1)
- FAM13A (family with sequence similarity 13 member A)
- CCND1 (cyclin D1)
- SEPTIN2 (septin 2)
- AFF3 (ALF transcription elongation factor 3)
- ADGRG6 (adhesion G protein-coupled receptor G6)
- RPL30 (ribosomal protein L30)
- DSCAM (DS cell adhesion molecule)
- FOXK2 (forkhead box K2)
- RAB1A (RAB1A, member RAS oncogene family)
- PDZRN3 (PDZ domain containing ring finger 3)
- SCN9A (sodium voltage-gated channel alpha subunit 9)
- SMARCE1 (SWI/SNF related BAF chromatin remodeling complex subunit E1)
- HNRNPU (heterogeneous nuclear ribonucleoprotein U)
- ZC3H11A (zinc finger CCCH-type containing 11A)
- SPTBN1 (spectrin beta, non-erythrocytic 1)
- MSI2 (musashi RNA binding protein 2)
- FBXL20 (F-box and leucine rich repeat protein 20)
- DDX42 (DEAD-box helicase 42)
- SEC24D (SEC24 homolog D, COPII component)
- CANX (calnexin)
- PSMD12 (proteasome 26S subunit, non-ATPase 12)
- NCAM2 (neural cell adhesion molecule 2)
- GOLGB1 (golgin B1)
- MMAB (metabolism of cobalamin associated B)
- ITGA2 (integrin subunit alpha 2)
- PRKCE (protein kinase C epsilon)
- TNKS (tankyrase)
- MYH9 (myosin heavy chain 9)
- RPL23 (ribosomal protein L23)
- RNF213 (ring finger protein 213)
- HNRNPC (heterogeneous nuclear ribonucleoprotein C)
- TLE4 (TLE family member 4, transcriptional corepressor)
- BIRC2 (baculoviral IAP repeat containing 2)
- CASC3 (CASC3 exon junction complex subunit)
- RUNX1 (RUNX family transcription factor 1)
- GULP1 (GULP PTB domain containing engulfment adaptor 1)
- TPR (translocated promoter region, nuclear basket protein)

Gene set: 18β-Glycyrrhetinic acid_CHP-212
18β-Glycyrrhetinic acid perturbation in CHP-212 cell line (Tahoe Therapeutics)
